Set: CRCGN016_MCF10A.WT.HP_24H:D08
Species: Homo sapiens
Database: Harmonizome dataset Carcinogenome Chemical Perturbation Carcinogenicity Signatures
Description: tributyltin 0.33 um perturbation at 24 h in MCF10A.WT.HP (Carcinogenome)
Set type: small molecule perturbation
Association: gene-small molecule perturbation associations by differential expression of gene following small molecule perturbation
Measurement: gene expression by L1000 assay

Increased expression (30):
POLD4, ST6GALNAC2, ADO, FHL2, SLC1A4, KLHL21, IL1B, PNKP, LRP10, DHRS2, AGR2, E2F2, IL4R, HBA1, EDEM1, INPP1, SMAD3, AXIN1, CTSL, PDIA5, HMGA2, SPRR3, CTPS1, FAH, UCK2,
PGM1, PRKCQ, ITGAV, SERPINE1, ETFB

Decreased expression (37):
FAIM, PMM2, RBM15B, CEP70, RGS2, S100A4, HMG20B, RPA3, NFIL3, RXYLT1, PRR15L, CDKN1B, CNGA3, ZNF8, ADI1, ADRB2, KDM3A, GTPBP8, CORO1A, PARD6A, BAD, HOXA5, EXPH5, PIERCE1, CITED2,
DNAI4, ZC2HC1A, AP1AR, SSBP2, CPM, ANKRD12, TBC1D15, CLPX, TMC5, TBC1D30, CIAO3, PRKAG2
